Organism: Homo sapiens
Source: Enrichr library Kinase Perturbations from GEO
Set type: genes differentially expressed after knockdown, knockout, mutation or overexpression of the named gene
Resource: http://www.ncbi.nlm.nih.gov/geo/

Up-regulated or higher (300):
ABHD14B, ABI2, ABL2, ACP2, ACSS2, ACTR10, ACVR1B, ADORA2A, AKAP11, AKR1C4, ALDH16A1, ALOX12, AP2S1, AP3S2, ARFGAP2, ARL2, ARNT, ARPIN, ARSK, ATP1A1, ATP5PO, ATXN2, AXIN2, AZIN2, B3GALNT1,
BABAM2, BCR, BMF, BMP2K, BST1, C1QBP, C8orf76, CACUL1, CAMK2A, CAMK2D, CAV2, CCDC3, CCNT2, CCR7, CCT4, CCT7, CD207, CD276, CETP, CHFR, CHKA, CIAO2A, CISD2, CKAP5, CLRN1,
CLSTN3, CMA1, COPZ1, COX5A, COX7C, CPLANE1, CPNE2, CPSF7, CST8, CTNNA3, CTNND1, CUEDC1, CXCL13, CYP2A7, DHX35, DMAC1, DMAC2, DNMT3L, DR1, DTWD1, DUSP14, DYNLL1, EARS2, EFCAB11, EFNA3,
EIF2B2, EIF2B4, EIF6, EIPR1, ELL3, ELP3, EMC6, ENAH, EP400, ERBB2, ERCC3, ERH, ERMAP, EVI2B, FAHD1, FAM120A, FBXO22, FHL2, FHL5, FIG4, FKBP4, FRMD5, FSCB, FUZ, FZR1,
GMEB2, GMPR2, GOLM2, GSTT1, GTF3C2, GTPBP10, GTPBP3, H2AZ1, HACD4, HACE1, HAT1, HMGCR, HNRNPA3, HPGDS, HSPB1, IDH3A, IGF2BP1, IGHM, INTS1, INTS7, ITGA3, ITPA, JKAMP, KDELR3, KIAA1328,
KMO, KPNA2, KRTAP4-12, LCMT2, LDLR, LDLRAP1, LGALSL, LMO2, LMO4, LRPAP1, LRRC46, LRRC8D, LSG1, LTB4R2, MAFG, MALT1, MAP4K5, MCPH1, MED6, MED9, MICAL3, MICU2, MRFAP1, MRPS12, MRPS30,
MTCH2, MTX2, MUTYH, MYNN, NAA10, NAT1, NBPF3, NCOA4, NDUFS2, NDUFS7, NECAB3, NFAM1, NFYC, NIPBL, NKIRAS2, NLGN1, NPAP1, NUB1, NUBP2, NUP205, OR7G3, OVGP1, OVOL1, OXCT2, P3H3,
PACSIN2, PAK6, PARP1, PARVA, PBX2, PDE4DIP, PHAX, PHB2, PHC3, PHF20, PHF21B, PIGO, PLEK, PLEKHG2, POLR1D, POLR2G, POLR2H, POT1, PPRC1, PRDX6, PRKN, PRMT2IP, PRR12, PRRC2B, PSMC5,
PSMD11, PSMG4, PTDSS1, PTGR2, PTP4A2, PTPRE, PYROXD1, RAB8A, RAC1, RCE1, RDH13, RIDA, RND1, RNF26, RPL15, RPL32, RPL41, RPL7, RPLP2, RPS11, RTCB, RTF2, RUFY1, SCRN3, SDC1,
SERAC1, SHE, SIGLEC7, SIPA1L1, SLC25A38, SLC2A12, SLC30A7, SMC1A, SMDT1, SMURF1, SNRNP70, SOD1, SPR, STAT5B, SURF1, SYT12, TBC1D17, TBC1D19, TBX19, TDP1, TDP2, TERF2IP, TEX10, TGOLN2, THUMPD2,
THUMPD3, TLK1, TMA7, TMEM161B, TMEM18, TMEM185B, TMEM186, TMEM50B, TMIGD2, TNFRSF4, TOGARAM1, TRAPPC2, TRAPPC4, TRMT1L, TSHZ3, TSPAN3, TSPEAR, TSPYL2, TTC17, TTLL7, TUBGCP4, TXNL1, UBE2N, UBL7-DT, UEVLD,
UFSP2, ULBP1, UQCR10, UQCRB, USH1C, UTP11, VIRMA, VPS11, VPS41, VPS4B, WASF3, WWC2, WWP2, XRCC6, YAP1, YBX1, YIPF6, YJU2B, ZCCHC7, ZFPL1, ZNF207, ZNF395, ZNF555, ZNF641, ZYG11B

Down-regulated or lower (300):
PANX1, ANKH, HNMT, GTF3A, SAP30L, BUD31, ORAI2, RPL19, CASK, ERICH1, CTSL, ZNF668, CHAF1A, OTUD4, AMBN, PDSS2, NDUFA12, SYNJ2BP, PLEKHH1, SLC19A2, FGGY, WDR45, MRPL52, PADI4, TEFM,
MRPS23, VRK3, SPCS2, TNRC6C, METTL14, MTHFD1L, LIG3, HELZ, TRIM32, ZNF184, OSBPL6, NOPCHAP1, PAK1, CSNK2A2, RMND1, SFSWAP, MRPS17, IP6K2, ANKRD49, BBS12, SSBP4, PCP4, AGFG2, POLE, PBDC1,
PER1, CLN5, GIN1, NIFK, SHMT2, NIT1, N4BP2L2, HMCES, COX18, BAG3, TMED1, DOK5, IFI27, ILKAP, TAFAZZIN, SLC23A2, ZNF692, COX17, GPSM1, NDUFA10, WDR82, EPHA2, IQCC, PHIP, AURKAIP1,
MAPK1IP1L, SS18L1, POLR3A, BCAP29, WDR13, GSTA4, TGS1, PLCXD1, ZDHHC7, RNGTT, PSMD4, RPL10A, RFT1, ETV5, ACVR2A, TMED10, DENND3, PSMA4, CSNK1E, PDE6G, NSA2, RPL26L1, ASH2L, CPPED1, ZNF783,
INTS3, PHKG2, NAA38, ZBTB46-AS1, POLH, ZNF512, ACLY, EDNRB, AGGF1, RRN3, CD302, TMX4, TONSL, RER1, NDUFB3, RPS27, SSR1, POGK, FOXD2, H3-3B, SLC35B1, PIK3R1, SKIL, CDS2, BCO2,
FAM222B, LRCH4, MED4, CAPN10-DT, RSL24D1, DZIP3, TMEM59, GLIPR1, TMCO6, ZNF567, SMN1, ADH5, XPO7, TSPAN6, TMEM164, AGAP2, USP10, AMOTL1, NOL8, STAG3, ATP5MC3, SGK1, MAPKAPK3, FAM168A, MRPL21,
FXN, HMOX2, MAP3K4, ATR, DHX57, SUN1, HIPK2, TMEM101, USP47, SUMO1, MAN1A2, RALGPS1, TYW1, COPS6, MLIP, SEC24C, ELOC, ALOX5AP, NETO2, TRRAP, RNMT, PYGL, FAM133B, SPCS3, CD72,
NKIRAS1, GNB5, MTRES1, TIGAR, TRAF4, ZCCHC14, CLCN1, KRT36, NEDD9, TASP1, FHIP1B, MTFR1L, ABCB6, DYRK1A, ZFP36, PEBP1, COPS7A, RPS15A, SLFN12, RWDD3, CTBS, CANX, PAIP2, RWDD1, GNPAT,
THOC5, OXSM, DPM1, RUFY2, OCEL1, CYB561A3, ARHGEF19, PKNOX2, BICRAL, VIPAS39, PCLO, ASNSD1, JPT1, PLIN2, MRPL9, HSPA8, SNAPC3, RPS3, USP9Y, KCNMA1, ZBTB34, PSMA2, CEBPG, CEP97, ACOT13,
AP5M1, PSME4, PPP2R5C, ESYT2, CCNY, PPM1G, DNM1L, SYPL1, DOK3, HYPK, CHMP5, PRPF18, CNOT7, METTL13, MRPL40, SPCS1, ITM2B, LSMEM1, PRKAB1, SBNO1, KCTD5, SERPINE1, PWP1, KPNA4, WDR89,
DUSP23, FITM2, WSB2, ZNF502, CDC73, UQCRC2, GNL2, KLHL28, GOLGA7, ZFTRAF1, STK24, EBPL, WDR5, NAA20, RIMS3, UIMC1, ANKRA2, PDIA3, VPS25, CDR2, SNX17, DDRGK1, FBL, RHOF, PALB2,
PSMD1, AGO2, MPC1, CD40LG, RBMXL1, SLC9A8, EIF3B, NECAP2, TBCB, ATG16L1, EIF3D, GPR143, RPS14, FAM199X, MRRF, SAYSD1, NECAP1, HMBS, SSU72, FAM204A, ATMIN, TRMO, COPS8, ZNF607, ALKBH3

Gene set: AURKA_knockdown_89_GSE27869
Study: GSE27869
